Silenced gene: RSF1
Species: Homo sapiens
Database: CM4AI KOLF21J CRISPRi Gene Perturbation Atlas, Harmonizome

Up-regulated genes (224):
A4GALT, ABCA10, ABCA9, ABHD1, ABHD18, ADAMTS6, ADPRH, AIFM3, ALDOB, ANKRD53, ARF1, ARMC7, ASMT, ATOH8, BHLHA15, BIRC2, BPIFB1, BTNL2, C11orf16, C1orf87, C2orf66, C7orf33, C8orf58, CA14, CACNG8,
CALCB, CALHM1, CD22, CD48, CD5L, CDC20B, CDC42SE1, CDCP2, CDH10, CDH19, CDK12, CENATAC, CFAP65, CIMIP2C, CITED1, CLCA4, CLDN16, CNGB3, CNTFR, CPEB3, CTAGE9, CXCL14, CYP4B1, DCAF4L1, DCX,
DDC, DGCR6, DLK1, DLX3, DTWD2, DYDC1, DYTN, EML6, EPCIP, EPO, ERLIN2, EXOSC9, EZR, FAM216B, FATE1, FBXL22, FBXO44, FCMR, FFAR1, FGR, GABRA4, GABRD, GBA3, GDF6, GGTA1,
GJB5, GLIPR1L2, GMDS, GPAT2, GPX3, GRXCR1, GTPBP10, H2AC1, H2BC3, H4C12, HBA1, HIC1, HOPX, HORMAD1, HOXA7, HSD17B13, HSD3B7, HSPA14, IKBKE, IL33, IMPG1, IRAG2, IRF5, KASH5, KCNA6,
KCNK15, KCTD4, KLHL34, LCT, LDHB, LIPN, LOC107986837, LPA, LPCAT2, LRRC61, LSM7, MAGED4, MAP6, MAPKAPK2, MEPE, MINDY4B, MKI67, MMEL1, MRLN, MROH5, MSH4, MTNR1B, MYF6, MYSM1, NAA11,
NCR3, NDUFS6, NFATC3, NLRP3, NOC4L, NOS1, NPIPA8, NPIPB15, OAZ3, OPN1SW, OR2A42, OR2AJ1, OR52N2, OR9H1, OSGIN1, OTOP1, OTX1, P2RX1, PCDHA7, PCDHGA8, PDGFRL, PDZRN4, PGA5, PIGZ, PIR,
PLAAT2, PLCB1, PLET1, PPID, PPP6R2, PRR4, PRRT1, PTAFR, PTGR1, PTPRC, PYHIN1, RAB3IL1, RAB6D, RASAL3, RBP4, RGL4, S100A14, SAR1A, SEL1L, SEPHS1, SERINC4, SERPINB2, SFMBT2, SFN, SFXN3,
SGK2, SGO1, SGPP2, SHE, SHISA8, SLAIN2, SLC22A10, SLC28A2, SLC6A17, SLC9A1, SLIT3, SLX1A, SMYD1, SOAT2, SOFU1, SPATA2, SPATA6L, SPATS1, SPINK13, SPMIP3, ST6GALNAC1, STK32B, TARM1, TBC1D3L, TBXA2R,
THTPA, TLR7, TMPRSS13, TNFRSF13B, TNFRSF25, TOR1AIP2, TPRX1, TRADD, TRIM10, TRIP13, TRPM2, TRPV5, TSSK3, TTC21A, TTC23, VAV1, XKR3, ZBTB2, ZBTB44, ZFR, ZNF503, ZNF627, ZNF703, ZPBP
